Gene list: Perturb_12323_KD_MYC_SRP186908
Species: Homo sapiens
Database: Harmonizome dataset PerturbAtlas Signatures of Differentially Expressed Genes for Gene Perturbations
Description: KD perturbation targeting MYC in MDA-MB-231 cell line (Study accession: SRP186908) (PerturbAtlas)
Set type: gene perturbation
Association: gene-gene perturbation associations by differential expression of gene A following perturbation of gene B
Measurement: gene expression by RNA-seq

Increased expression (100):
- PLCD3 (phospholipase C delta 3)
- ST6GAL1 (ST6 beta-galactoside alpha-2,6-sialyltransferase 1)
- ICAM5 (intercellular adhesion molecule 5)
- ABCC3 (ATP binding cassette subfamily C member 3)
- CABLES1 (Cdk5 and Abl enzyme substrate 1)
- IGFBP7 (insulin like growth factor binding protein 7)
- VIPR1 (vasoactive intestinal peptide receptor 1)
- WTIP (WT1 interacting protein)
- FBXO32 (F-box protein 32)
- ASS1 (argininosuccinate synthase 1)
- GPRC5C (G protein-coupled receptor class C group 5 member C)
- LFNG (LFNG O-fucosylpeptide 3-beta-N-acetylglucosaminyltransferase)
- PYGB (glycogen phosphorylase B)
- MARCKSL1 (MARCKS like 1)
- TGFB2 (transforming growth factor beta 2)
- SCN5A (sodium voltage-gated channel alpha subunit 5)
- PTPRJ (protein tyrosine phosphatase receptor type J)
- UNG (uracil DNA glycosylase)
- SLC37A2 (solute carrier family 37 member 2)
- MDFI (MyoD family inhibitor)
- FTL (ferritin light chain)
- SLC41A3 (solute carrier family 41 member 3)
- DPH2 (diphthamide biosynthesis 2)
- OLFML2A (olfactomedin like 2A)
- PER2 (period circadian regulator 2)
- ANXA11 (annexin A11)
- CTSD (cathepsin D)
- TPCN1 (two pore segment channel 1)
- ITGA10 (integrin subunit alpha 10)
- PER1 (period circadian regulator 1)
- PLLP (plasmolipin)
- ADAMTS17 (ADAM metallopeptidase with thrombospondin type 1 motif 17)
- RPS27 (ribosomal protein S27)
- DGAT2 (diacylglycerol O-acyltransferase 2)
- PLXND1 (plexin D1)
- SNED1 (sushi, nidogen and EGF like domains 1)
- REPS2 (RALBP1 associated Eps domain containing 2)
- DDR1 (discoidin domain receptor tyrosine kinase 1)
- PLSCR4 (phospholipid scramblase 4)
- CRY1 (cryptochrome circadian regulator 1)
- TSKU (tsukushi, small leucine rich proteoglycan)
- SPDEF (SAM pointed domain containing ETS transcription factor)
- CRY2 (cryptochrome circadian regulator 2)
- ADAMTS15 (ADAM metallopeptidase with thrombospondin type 1 motif 15)
- DPP7 (dipeptidyl peptidase 7)
- PHPT1 (phosphohistidine phosphatase 1)
- NAGLU (N-acetyl-alpha-glucosaminidase)
- MGAT4B (alpha-1,3-mannosyl-glycoprotein 4-beta-N-acetylglucosaminyltransferase B)
- TFAP2C (transcription factor AP-2 gamma)
- RXRA (retinoid X receptor alpha)
- TBKBP1 (TBK1 binding protein 1)
- TSPO (translocator protein)
- CPE (carboxypeptidase E)
- PLIN4 (perilipin 4)
- CTSA (cathepsin A)
- LRP5 (LDL receptor related protein 5)
- ST3GAL4 (ST3 beta-galactoside alpha-2,3-sialyltransferase 4)
- SLC38A7 (solute carrier family 38 member 7)
- NEK6 (NIMA related kinase 6)
- TBC1D16 (TBC1 domain family member 16)
- RAB17 (RAB17, member RAS oncogene family)
- CMTM3 (CKLF like MARVEL transmembrane domain containing 3)
- L1CAM (L1 cell adhesion molecule)
- EEIG1 (estrogen-induced osteoclastogenesis regulator 1)
- MARCHF2 (membrane associated ring-CH-type finger 2)
- PODXL2 (podocalyxin like 2)
- STEAP3 (STEAP3 metalloreductase)
- PTGES (prostaglandin E synthase)
- FAM20C (FAM20C golgi associated secretory pathway kinase)
- BMP1 (bone morphogenetic protein 1)
- RPS5 (ribosomal protein S5)
- QTRT1 (queuine tRNA-ribosyltransferase catalytic subunit 1)
- ISOC2 (isochorismatase domain containing 2)
- LGALS3 (galectin 3)
- GSTK1 (glutathione S-transferase kappa 1)
- PLPP2 (phospholipid phosphatase 2)
- TMEM120A (transmembrane protein 120A)
- TNFRSF21 (TNF receptor superfamily member 21)
- PTPRM (protein tyrosine phosphatase receptor type M)
- ME3 (malic enzyme 3)
- PIK3C2B (phosphatidylinositol-4-phosphate 3-kinase catalytic subunit type 2 beta)
- HSPG2 (heparan sulfate proteoglycan 2)
- EPAS1 (endothelial PAS domain protein 1)
- COQ8A (coenzyme Q8A)
- SLC67A1 (solute carrier family 67 member 1)
- GABRE (gamma-aminobutyric acid type A receptor subunit epsilon)
- PHYHD1 (phytanoyl-CoA dioxygenase domain containing 1)
- NINJ1 (ninjurin 1)
- ANK1 (ankyrin 1)
- SHANK3 (SH3 and multiple ankyrin repeat domains 3)
- ABCA3 (ATP binding cassette subfamily A member 3)
- LOXL1 (lysyl oxidase like 1)
- MLPH (melanophilin)
- VSTM2L (V-set and transmembrane domain containing 2 like)
- DEAF1 (DEAF1 transcription factor)
- TACSTD2 (tumor associated calcium signal transducer 2)
- MEGF8 (multiple EGF like domains 8)
- ANGPTL4 (angiopoietin like 4)
- AGPAT2 (1-acylglycerol-3-phosphate O-acyltransferase 2)
- PGLS (6-phosphogluconolactonase)

Decreased expression (100):
- SET (SET nuclear proto-oncogene)
- ZRANB2 (zinc finger RANBP2-type containing 2)
- BNIP3 (BCL2 interacting protein 3)
- STC1 (stanniocalcin 1)
- SNRPG (small nuclear ribonucleoprotein polypeptide G)
- RABGGTB (Rab geranylgeranyltransferase subunit beta)
- HPRT1 (hypoxanthine phosphoribosyltransferase 1)
- POLR3G (RNA polymerase III subunit G)
- MAX (MYC associated transcriptional regulator X)
- ANP32B (acidic nuclear phosphoprotein 32 family member B)
- KLK1 (kallikrein 1)
- AKAP12 (A-kinase anchoring protein 12)
- PTMS (parathymosin)
- TMEM45A (transmembrane protein 45A)
- BNIP3L (BCL2 interacting protein 3 like)
- CD82 (CD82 molecule)
- ENPP1 (ectonucleotide pyrophosphatase/phosphodiesterase 1)
- KRT15 (keratin 15)
- NUCLEOLIN (nucleolin multifunctional protein)
- UHMK1 (U2AF homology motif kinase 1)
- EIF1AX (eukaryotic translation initiation factor 1A X-linked)
- ANP32E (acidic nuclear phosphoprotein 32 family member E)
- PAEP (progestagen associated endometrial protein)
- OSTM1 (osteoclastogenesis associated transmembrane protein 1)
- MSN (moesin)
- METAP2 (methionyl aminopeptidase 2)
- INSIG2 (insulin induced gene 2)
- C9orf72 (C9orf72-SMCR8 complex subunit)
- SNRPD1 (small nuclear ribonucleoprotein D1 polypeptide)
- PPFIA4 (PPFI scaffold protein A4)
- LAMB1 (laminin subunit beta 1)
- TFPI2 (tissue factor pathway inhibitor 2)
- CA9 (carbonic anhydrase 9)
- HNRNPA1 (heterogeneous nuclear ribonucleoprotein A1)
- TNS4 (tensin 4)
- HNRNPA2B1 (heterogeneous nuclear ribonucleoprotein A2/B1)
- PTN (pleiotrophin)
- KLK2 (kallikrein related peptidase 2)
- ANKZF1 (ankyrin repeat and zinc finger peptidyl tRNA hydrolase 1)
- RBM25 (RNA binding motif protein 25)
- PPID (peptidylprolyl isomerase D)
- ALDOC (aldolase, fructose-bisphosphate C)
- RAB3B (RAB3B, member RAS oncogene family)
- CYCS (cytochrome c, somatic)
- FRG1 (FSHD region gene 1)
- HNRNPH3 (heterogeneous nuclear ribonucleoprotein H3)
- ARLN (allregulin)
- HMGN3 (high mobility group nucleosomal binding domain 3)
- PHLDA1 (pleckstrin homology like domain family A member 1)
- MNS1 (meiosis specific nuclear structural 1)
- IBTK (inhibitor of Bruton tyrosine kinase)
- AURKA (aurora kinase A)
- LMNB1 (lamin B1)
- LEO1 (LEO1 component of Paf1/RNA polymerase II complex)
- SKA2 (spindle and kinetochore associated complex subunit 2)
- ZNF326 (zinc finger protein 326)
- MANF (mesencephalic astrocyte derived neurotrophic factor)
- HNRNPA3 (heterogeneous nuclear ribonucleoprotein A3)
- TNC (tenascin C)
- PM20D2 (peptidase M20 domain containing 2)
- ZNG1A (Zn regulated GTPase metalloprotein activator 1A)
- PEAR1 (platelet endothelial aggregation receptor 1)
- EIF5B (eukaryotic translation initiation factor 5B)
- DDX10 (DEAD-box helicase 10)
- NES (nestin)
- TCEAL9 (transcription elongation factor A like 9)
- FRA10AC1 (FRA10A associated CGG repeat 1)
- IDI1 (isopentenyl-diphosphate delta isomerase 1)
- CEMIP (cell migration inducing hyaluronidase 1)
- ZC3H15 (zinc finger CCCH-type containing 15)
- SSX2IP (SSX family member 2 interacting protein)
- ZC3H13 (zinc finger CCCH-type containing 13)
- ZNG1E (Zn regulated GTPase metalloprotein activator 1E)
- SNX5 (sorting nexin 5)
- ERO1A (endoplasmic reticulum oxidoreductase 1 alpha)
- PTMA (prothymosin alpha)
- BHLHE40 (basic helix-loop-helix family member e40)
- MRPL39 (mitochondrial ribosomal protein L39)
- RHEB (Ras homolog, mTORC1 binding)
- ERRFI1 (ERBB receptor feedback inhibitor 1)
- MPHOSPH10 (M-phase phosphoprotein 10)
- SCML2 (Scm polycomb group protein like 2)
- TSPYL2 (TSPY like 2)
- GLO1 (glyoxalase I)
- TPM3 (tropomyosin 3)
- DDRGK1 (DDRGK domain containing 1)
- RPS6KA5 (ribosomal protein S6 kinase A5)
- SMS (spermine synthase)
- JRKL (JRK like)
- ANP32A (acidic nuclear phosphoprotein 32 family member A)
- LYAR (Ly1 antibody reactive)
- HNRNPR (heterogeneous nuclear ribonucleoprotein R)
- CCNG2 (cyclin G2)
- U2SURP (U2 snRNP associated SURP domain containing)
- NOLC1 (nucleolar and coiled-body phosphoprotein 1)
- SLC71A1 (solute carrier family 71 member 1)
- SLC4A7 (solute carrier family 4 member 7)
- TCEAL6 (transcription elongation factor A like 6)
- DEK (DEK proto-oncogene)
- HMMR (hyaluronan mediated motility receptor)
